Organism: Mus musculus (genes given as human orthologs)
Source: ChEA3 benchmark signatures
Content: genes that go down after a single transcription factor is knocked out, knocked down or overexpressed (GEO study)

Genes (285):
ABHD14B, ACADM, ACOT7, ACTC1, ADIPOR1, AGRN, AKR1A1, ALAD, ALDH2, ALDOC, AMFR, ANKMY2, ANXA2, APLP2, ARF1, ARGLU1, ARHGEF19, ARL6IP1, ATP5F1B, ATP5MC3, ATXN2, AXL, B3GAT1, BAG3, BDH2,
BNIP3L, BRI3, CADPS2, CALML4, CDKN1C, CDV3, CENPB, CERS2, CHRNB1, CKB, CLDN4, CLDN6, COL4A1, COL4A2, COX14, COX5B, COX8A, CRIP2, CRYM, CSRP2, CSTB, CTNNA1, CTNNAL1, CTNNB1, CUL7,
CYB5A, CYB5B, DBX1, DCTN6, DDIT4L, DENND2B, DLK1, DMRTA2, DTX3, DYNC1I2, DYNLT2B, ECH1, EDNRB, EEF1G, EML4, EMP1, ENDOD1, ENO1, ENTPD4, ESRP1, ETS2, EXT1, EZR, F2R, FAM114A2,
FAU, FCGRT, FKBP4, FKBP8, FLRT3, FNBP1L, FNTB, GAB1, GADD45G, GAK, GAPDH, GARNL3, GLO1, GNAI2, GPC1, GPX1, GRB10, GRHL2, GSPT1, GSTA4, HEY1, HIGD2A, HINT2, HMGN3, HNRNPL,
HSD17B10, HSD17B4, HSD17B8, HSP90AB1, HSPA8, HYAL2, IFITM2, IGF2, IGFBP5, IGFBP7, IGSF9, IMPDH2, INSM1, ITPRID2, KDM3A, KLF5, LAMC1, LAMP2, LDB1, LDHA, LGALS3, LMO4, LRIG3, LSM4, LTBP3,
MAF1, MAGED1, MAGED2, MANBAL, MARCKS, MFAP2, MGP, MIDN, MIF, MMP14, MRPL33, MSC, MSX1, MT1A, MTCL1, MYCL, MYH9, MYL1, MYL6, NCK2, NDRG1, NDUFA13, NDUFA6, NEDD8, NFATC4,
NFIB, NFIX, NHERF1, NISCH, NRAS, NRCAM, NREP, NTAN1, NUAK2, NXN, OGT, OST4, PARM1, PARVA, PCBP2, PDE1B, PDGFA, PDLIM3, PDPN, PEG3, PFKL, PHACTR4, PIGX, PIK3R1, PKM,
PLCH2, PLEKHB1, POLR2F, POP4, PPIC, PPP1R1A, PPP1R3C, PPP1R9A, PPP2CA, PRDX1, PROSER1, PRR15, PSAP, PSKH1, PSMB3, PTPRD, PTTG1IP, PYCR2, QARS, RAB15, RAB8B, RBMS2, REEP1, RELN, RGMA,
RNF44, RNPEPL1, ROBO1, RPL10, RPL12, RPL18, RPL22, RPL23A, RPL27, RPL29, RPL3, RPL34, RPL35, RPL35A, RPL36A, RPL37, RPL39, RPL9, RPLP1, RPS10, RPS12, RPS13, RPS14, RPS15, RPS16,
RPS19, RPS2, RPS21, RPS27, RPS4X, RPS6, RPS9, S100A8, SACM1L, SALL2, SDK1, SELENOW, SEMA4B, SEPTIN2, SIVA1, SIX1, SLC20A2, SLC27A2, SLC2A1, SLC40A1, SLC5A7, SLN, SMARCA1, SNN, SPARC,
SPECC1L, ST6GAL1, STT3B, STYX, SULF1, TCF4, TCF7L1, TEAD2, TENM4, THSD7B, TIMP2, TMBIM6, TMEM223, TMEM256, TMEM68, TMEM9, TNNT1, TPBG, TPM1, TRIM28, TRIM8, TRIOBP, TUBB2B, TXNIP, UBAP2,
UQCR10, UQCRC2, USE1, VAT1L, VCL, WBP1L, ZFP36L1, ZFYVE21, ZMAT4, ZYX

Experiment: INSM1 KO MOUSE GSE46139 CREEDSID GENE 2298 DOWN
